Gene set: trichostatin A-5822
Species: Homo sapiens
Database: Harmonizome dataset CMAP Signatures of Differentially Expressed Genes for Small Molecules
Set type: small molecule perturbation
Association: gene-small molecule associations by differential expression of gene following small molecule perturbation
Measurement: gene expression by microarray

Increased expression (100):
GLS, DUSP5, ST3GAL5, CFAP69, ELF3, RGL1, NEAT1, CITED2, CREB3L1, DIPK1A, BCL6, NEU1, STC1, NEDD9, ADM, MMP1, KCNJ2, CTH, MAP2K3, LMCD1, DENND3, RHOB, GLRX, EPPK1, GTF2B,
SLC25A44, TUBB2B, SH3GL3, BMAL1, IRS2, H1-0, TPST2, CDKN2D, DUSP10, SERPINI1, PID1, RNF24, GRK5, IL11, MICA, AVPI1, RAI2, ARG2, TUFT1, PRKAR2B, PI4K2A, TNC, CCN2, PLPPR4, SLC23A2,
DNAJC12, HOXA1, MAPT, RAB11FIP1, CRISPLD2, ADRB2, ABAT, ARHGAP26, SERPINE2, KIF5C, CLDN8, CDKN1A, RETREG1, GPRC5A, SYT11, PDGFRA, PTGER4, CHN2, INSIG1, DNAJB1, AQP3, PRKCD, EFNA3, VCAN, PCYT2,
CPM, PRPH, DUSP1, ABCG1, KCNS3, CDC42EP3, ELOVL4, SAT1, MSX2, MERTK, CCDC68, LYPD3, SYT1, AGTR1, CCN1, TPMT, RGS4, MAK, UBE2H, H1-10, TNFAIP1, FABP4, TBPL1, BAMBI, ASMTL

Decreased expression (100):
ACIN1 ADNP ADORA2B AP5S1 ARAF ARSJ ATF1 BANP BCAR3 BHLHE41 CASD1 CBR3 CDC7 CHKB COA7 COIL CTCF CUL1 DEPDC1 DFFB DNAJC22 DNAJC7 DTWD1 FGD1 FJX1
FOSL1 FOXA1 FST FZD8 GBX2 GIN1 HAS2 HMGA2 HMGXB4 IL7R INHBB INTS14 KAT6B KEAP1 KIF23 LPAR1 LUC7L2 MALL MEPCE METTL4 MPP3 MSL1 MTHFS MTRF1 NFKB1
NLRX1 NME6 NMI NRIP1 NUAK1 PAGR1 PARP2 PARP4 PEG3 POGK PPAN PPP1R26 PPP1R8 PPRC1 PRKRIP1 PRRG4 RBL1 RBM39 RCC1L RIN2 RPRD2 RRS1 SETD6 SIM2 SINHCAF
SLC35F2 SLTM SMAGP SMARCB1 SOCS2 SPHK1 SUV39H1 TCERG1 TGFB1I1 TMED1 TRIB3 TSSC4 UBIAD1 UBXN8 URGCP VEGFC VPS54 WARS2 WDR74 XBP1 ZC3H4 ZC3H7A ZNF248 ZNF532 ZZZ3
